# benserazide-5322

Organism: Homo sapiens
Source: Harmonizome dataset CMAP Signatures of Differentially Expressed Genes for Small Molecules
Set type: small molecule perturbation
Association: gene-small molecule associations by differential expression of gene following small molecule perturbation
Measurement: gene expression by microarray

Increased expression (98):
A4GALT, AAGAB, ADAM22, ADRA1D, ADTRP, AGPAT2, AKIP1, AMH, AMPH, ANKMY1, APOC1, APOL2, CABIN1, CCDC71, CCHCR1, CEP162, CHRNB1, CIDEB, CTBS, DLX4, DSCAM, DTX2P1-UPK3BP1-PMS2P11, EFNA3, EGFR, EML3,
ERMAP, EXOC7, EZR, FAM184A, FUS, GADD45G, GJB3, GLP1R, GLYR1, GRSF1, HSPA1L, JRK, KCNG1, KCNMA1, KMT5A, LAMP1, LARP7, LHX1, LILRB3, LOC647070, LSM4, LTB4R, LZTR1, MAGOH2P, MAP4,
MAPK7, MMP14, MMP19, MPP2, MTA1, MTCL2, MYL4, NPIPB15, NR2F6, OAS2, ODAD2, OPA3, PADI1, PARVB, PAWR, PCDH12, PLCB3, PMS2P3, PRKD3, PRKN, RAB3A, RAD52, RPL26, S100A4, S100A8,
SEMA3B, SFTPB, SPDEF, SRSF7, SUZ12P1, SYNC, TAOK2, TBC1D2B, TCF3, TMEM212, TMEM259, TMOD1, TMPRSS2, TRAK1, TRAPPC14, VAV1, ZFP36L2, ZMAT5, ZNF205, ZNF318, ZNF552, ZNF710, ZNF79

Decreased expression (100):
PROS1, TRNAU1AP, NDST2, ELOVL4, NPY1R, CPSF7, MAPKAPK5, PTCD3, SHPK, RNF187, ERO1A, LPGAT1, SLC2A8, ITGA2, SH3GLB2, KLHL12, DNAAF2, MECR, MKNK2, PLEKHA1, DNAJC24, TAF15, CADPS2, ZNF180, KRI1,
RAB8B, CLN6, NUBPL, IRF6, MDN1, GLB1L2, PGCKA1, RLF, CLUHP3, ASB7, GAR1, SFT2D2, GNPDA1, ZNF184, AXIN1, BAX, ZNF394, IFI6, UTP6, MARF1, CLASP1, PRRG1, CROCCP2, ORAI3, PIKFYVE,
CLPX, NXN, DNA2, BICRA, ANKRD28, SQOR, ERCC5, LINC00115, TCTN1, NEIL3, MAGOHB, CWC25, MED15, MTARC1, GCHFR, GOLGA8B, FOXJ2, HIRA, RSAD1, ERCC8, USP6NL, FGGY, PRKAB2, PIGH, GATAD2A,
MAFB, IFT20, ALDOC, TLN1, MBTD1, VPS4B, METTL16, WWC3, MYO1D, C14orf132, MBIP, STBD1, H1-0, PTOV1, RAB23, GMCL1, EFHD1, AGPAT3, GMEB1, ZCCHC2, POT1, FKBP14, PRAF2, EIF5A2, LMNB1
